Gene list: CPC014 PHH 24H-a-1065-10.0
Species: Homo sapiens
Database: Enrichr library LINCS L1000 Chem Pert
Set type: genes differentially expressed after treatment with a drug or compound
Resource: https://clue.io/

Up-regulated or higher (29):
ADCK2, ANKRA2, ASMTL-AS1, ATP2A3, BRD4, CAPG, COL19A1, ENDOU, F3, FRS2, GLP2R, GYPA, HCG4B, ICAM3, IFNGR1, JPT2, KIAA0753, MAP2K5, MPC2, NOSIP, NPAT, NR4A3, RAD50, RAP1GAP, RPL23AP7,
SKP1, SLC5A6, SMNDC1, TAF1A

Down-regulated or lower (40):
- ABHD2 (abhydrolase domain containing 2, acylglycerol lipase)
- ADCY9 (adenylate cyclase 9)
- AGL (amylo-alpha-1,6-glucosidase and 4-alpha-glucanotransferase)
- ALDH4A1 (aldehyde dehydrogenase 4 family member A1)
- ANXA11 (annexin A11)
- AP1M2 (adaptor related protein complex 1 subunit mu 2)
- APEH (acylaminoacyl-peptide hydrolase)
- APMAP (adipocyte plasma membrane associated protein)
- ASGR1 (asialoglycoprotein receptor 1)
- ASIC2 (acid sensing ion channel subunit 2)
- ATP5PF (ATP synthase peripheral stalk subunit F6)
- BCAR3 (BCAR3 adaptor protein, NSP family member)
- BMAL1 (basic helix-loop-helix ARNT like 1)
- BNC2 (basonuclin zinc finger protein 2)
- CASKIN2 (CASK interacting protein 2)
- CDK10 (cyclin dependent kinase 10)
- COLGALT2 (collagen beta(1-O)galactosyltransferase 2)
- DFFB (DNA fragmentation factor subunit beta)
- DICER1 (dicer 1, ribonuclease III)
- ECEL1 (endothelin converting enzyme like 1)
- EID1 (EP300 interacting inhibitor of differentiation 1)
- EPRS1 (glutamyl-prolyl-tRNA synthetase 1)
- GAL (galanin and GMAP prepropeptide)
- GAS2 (growth arrest specific 2)
- HAX1 (HCLS1 associated protein X-1)
- HBB (hemoglobin subunit beta)
- HLA-DRA (major histocompatibility complex, class II, DR alpha)
- IGFALS (insulin like growth factor binding protein acid labile subunit)
- LINC00574 (long independently transcribed non-coding RNA 574)
- LONP2 (lon peptidase 2, peroxisomal)
- LPCAT4 (lysophosphatidylcholine acyltransferase 4)
- LRPAP1 (LDL receptor related protein associated protein 1)
- NRP1 (neuropilin 1)
- PAFAH1B3 (platelet activating factor acetylhydrolase 1b catalytic subunit 3)
- PHC1 (polyhomeotic homolog 1)
- SNCA (synuclein alpha)
- TMEM230 (transmembrane protein 230)
- TUBB6 (tubulin beta 6 class V)
- ZNF821 (zinc finger protein 821)
- ZNF83 (zinc finger protein 83)
